Organism: Homo sapiens
Source: CM4AI KOLF21J CRISPRi Gene Perturbation Atlas, Harmonizome

Up-regulated genes (206):
ABCA10, ACCSL, ACTG2, ADCY3, ADH6, ADRA1D, ADRA2A, AK2, AMPD1, ANGPTL7, ANKRD23, ANKRD37, APLNR, APOA5, APOL3, ARGFX, ARHGAP15, ARHGAP30, ASB14, ASPA, BBS5, BTN1A1, C11orf42, C17orf107, C1orf146,
C3orf49, CAMKV, CAPRIN1, CCDC17, CCDC170, CCDC194, CCDC78, CCDC8, CCDC9B, CCR6, CCT6A, CDHR4, CDK20, CDKN2A, CFAP45, CFAP97D2, CHRNA6, CKMT2, CLC, CLEC17A, CLIP4, CLUL1, CNTF, CNTNAP4, COA7,
CRB1, CSNK2A2IP, DCLK2, DHRS2, DNAAF8, DNAJB11, ECH1, ECSCR, EEF2K, EIF2S3B, ELOVL3, ENTPD3, EPPK1, ERVFRD-1, EVPLL, EXD1, FAM186A, FAM209A, FANCI, FBXL22, FBXO48, FGR, FOXK1, FSTL3, FUT2,
GABRA4, GDE1, GLB1L, GLT1D1, GOLGA8K, GOLGA8S, GPR19, GPRASP1, HCLS1, HMCN1, HRG, HS3ST3A1, IFI35, IFNAR1, IGSF23, IGSF9, IL1RAPL2, IL5, IMP4, INHBA, INTS9, ISL1, ITGA11, ITGA6, ITIH4,
ITK, KCNN4, KLF9, KLHL6, LANCL3, LCT, LKAAEAR1, LOC112694756, LRRC26, LRRC31, LRRC38, LSM14A, LURAP1L, LY6K, MFNG, MFSD6L, MLIP, MRPS9, MT1E, MT1M, MUC5B, NAT2, NCAN, NFE2, NPIPB11,
NR1H4, NRROS, NXPE4, NXPH3, OCSTAMP, OPLAH, OPRK1, OR2A5, OR2AG2, OR52E5, OXCT2, PABPC1L2A, PAGE4, PAPOLB, PCDHB9, PCDHGA11, PDCD1, PECAM1, PEX39, PGM2, PIGT, PIK3C3, PKD1L1, PLA1A, PMM2,
POMT1, PPP2R3B, PRDM4, PRELID3A, PROB1, PRSS38, PTGFR, PTPRQ, QRFP, ROR1, RSPH14, RUNX3, S100A1, S1PR1, SAPCD1, SCARF1, SEL1L3, SLC10A1, SLC10A4, SLC16A11, SMC1B, SMPX, SMS, SNRNP27, SOX13,
SPDYE6, STARD5, SYNPO, TAMALIN, TCEANC, TDRD10, TENT5D, THSD1, TICAM1, TMEM132D, TMPRSS6, TSPAN16, TSPAN8, TTLL10, TUBB8, TXLNB, UNC45B, USP16, VCF2, VENTX, VMAC, VWCE, WNT16, YIPF7, ZC3H11C,
ZNF232, ZNF318, ZNF492, ZNF703, ZNF99, ZSCAN31

Silenced gene: INIP
